RPL36
Homo sapiens, CM4AI KOLF21J CRISPRi Gene Perturbation Atlas, Harmonizome

Up-regulated genes (26):
ABHD16A AEBP1 ANO1 BEND6 CA8 CCDC107 CLDN12 DENND5B FABP7 ITGA2B MALRD1 MAPK3 N4BP2L1 PAK5 PHF1 PIEZO1 PTGR3 RNF207 RNF32 RTL4 SCARB2 SLC35A4 SUFU ZFAND2B ZNF619
ZNF774
